Organism: Mus musculus
Source: Enrichr library HDSigDB Mouse 2021
Set type: gene signatures collected for Huntington's disease research
Resource: https://www.hdinhd.org/

Genes (22):
- Abi3 (ABI family member 3)
- Aif1 (allograft inflammatory factor 1)
- C1qa (complement component 1, q subcomponent, alpha polypeptide)
- C1qb (complement component 1, q subcomponent, beta polypeptide)
- C1qc (complement component 1, q subcomponent, C chain)
- Cd14 (CD14 antigen)
- Cd53 (CD53 antigen)
- Csf1r (colony stimulating factor 1 receptor)
- Cx3cr1 (C-X3-C motif chemokine receptor 1)
- Fli1 (Fli1 proto-oncogene, ETS transcription factor)
- Gpr34 (G protein-coupled receptor 34)
- Hk2 (hexokinase 2)
- Inpp5d (inositol polyphosphate-5-phosphatase D)
- Itgam (integrin alpha M)
- Ly86 (lymphocyte antigen 86)
- Nckap1l (NCK associated protein 1 like)
- P2ry13 (purinergic receptor P2Y, G-protein coupled 13)
- Pfpl (pore forming protein-like)
- Sparc (secreted acidic cysteine rich glycoprotein)
- Susd3 (sushi domain containing 3)
- Tmem119 (transmembrane protein 119)
- Trem2 (triggering receptor expressed on myeloid cells 2)

Set: Markers Present In Micro CSS Microglia Cells PMID26727548
Study: PMID:26727548
